# CRCGN012_HEPG2_24H:L21

Organism: Homo sapiens
Source: Harmonizome dataset Carcinogenome Chemical Perturbation Carcinogenicity Signatures
Set type: small molecule perturbation
Association: gene-small molecule perturbation associations by differential expression of gene following small molecule perturbation
Measurement: gene expression by L1000 assay

urea 10.5 um perturbation at 24 h in HEPG2 (Carcinogenome)

Increased expression (39):
- MAMLD1 (mastermind like domain containing 1)
- ST3GAL5 (ST3 beta-galactoside alpha-2,3-sialyltransferase 5)
- TIAM1 (TIAM Rac1 associated GEF 1)
- PNKP (polynucleotide kinase 3'-phosphatase)
- MCOLN1 (mucolipin TRP cation channel 1)
- CHMP6 (charged multivesicular body protein 6)
- CSK (C-terminal Src kinase)
- IKZF1 (IKAROS family zinc finger 1)
- GSTZ1 (glutathione S-transferase zeta 1)
- RPP38 (ribonuclease P/MRP subunit p38)
- JADE2 (jade family PHD finger 2)
- INPP4B (inositol polyphosphate-4-phosphatase type II B)
- CYCS (cytochrome c, somatic)
- HERC6 (HECT and RLD domain containing E3 ubiquitin protein ligase family member 6)
- MLLT11 (MLLT11 transcription factor 7 cofactor)
- DKK1 (dickkopf Wnt signaling pathway inhibitor 1)
- NOSIP (nitric oxide synthase interacting protein)
- SLC27A3 (solute carrier family 27 member 3)
- ABHD6 (abhydrolase domain containing 6, acylglycerol lipase)
- MAPKAPK5 (MAPK activated protein kinase 5)
- CBR3 (carbonyl reductase 3)
- IL5 (interleukin 5)
- CCNF (cyclin F)
- FZD7 (frizzled class receptor 7)
- CCL2 (C-C motif chemokine ligand 2)
- NOL3 (nucleolar protein 3)
- RAB21 (RAB21, member RAS oncogene family)
- VPS28 (VPS28 subunit of ESCRT-I)
- MAP3K4 (mitogen-activated protein kinase kinase kinase 4)
- XYLT1 (xylosyltransferase 1)
- LUZP2 (leucine zipper protein 2)
- PON3 (paraoxonase 3)
- ATP5F1C (ATP synthase F1 subunit gamma)
- TRAPPC12 (trafficking protein particle complex subunit 12)
- IFNA13 (interferon alpha 13)
- KIF20A (kinesin family member 20A)
- TLR4 (toll like receptor 4)
- LMCD1 (LIM and cysteine rich domains 1)
- IL6 (interleukin 6)

Decreased expression (25):
- ST6GALNAC2 (ST6 N-acetylgalactosaminide alpha-2,6-sialyltransferase 2)
- CCNB2 (cyclin B2)
- SLC35F2 (solute carrier family 35 member F2)
- LDHD (lactate dehydrogenase D)
- MRPS2 (mitochondrial ribosomal protein S2)
- TM9SF3 (transmembrane 9 superfamily member 3)
- HMG20B (high mobility group 20B)
- NGRN (neugrin, neurite outgrowth associated)
- HERPUD1 (homocysteine inducible ER protein with ubiquitin like domain 1)
- HSD17B11 (hydroxysteroid 17-beta dehydrogenase 11)
- CD320 (CD320 molecule)
- CASP7 (caspase 7)
- DNAJA3 (DnaJ heat shock protein family (Hsp40) member A3)
- CCNB1 (cyclin B1)
- EIF5 (eukaryotic translation initiation factor 5)
- NRIP1 (nuclear receptor interacting protein 1)
- RFC2 (replication factor C subunit 2)
- IRF1 (interferon regulatory factor 1)
- DNMT3A (DNA methyltransferase 3 alpha)
- CHMP4B (charged multivesicular body protein 4B)
- SLC1A5 (solute carrier family 1 member 5)
- FCGBP (Fc gamma binding protein)
- CA2 (carbonic anhydrase 2)
- CIAPIN1 (cytokine induced apoptosis inhibitor 1)
- TSPAN12 (tetraspanin 12)
